Set: LJP006 A549 24H-afatinib-10
Species: Homo sapiens
Database: Enrichr library LINCS L1000 Chem Pert
Set type: genes differentially expressed after treatment with a drug or compound
Resource: https://clue.io/

Up-regulated or higher (124):
- ABHD4 (abhydrolase domain containing 4, N-acyl phospholipase B)
- ACAT2 (acetyl-CoA acetyltransferase 2)
- AIM2 (absent in melanoma 2)
- AK4 (adenylate kinase 4)
- ALDOC (aldolase, fructose-bisphosphate C)
- AMDHD2 (amidohydrolase domain containing 2)
- ARG2 (arginase 2)
- ARHGEF2 (Rho/Rac guanine nucleotide exchange factor 2)
- ARL4A (ARF like GTPase 4A)
- ASAH1 (N-acylsphingosine amidohydrolase 1)
- ASNS (asparagine synthetase (glutamine-hydrolyzing))
- ATF3 (activating transcription factor 3)
- ATF4 (activating transcription factor 4)
- ATP6AP1 (ATPase H+ transporting accessory protein 1)
- ATP6V1B2 (ATPase H+ transporting V1 subunit B2)
- BST2 (bone marrow stromal cell antigen 2)
- CAPG (capping actin protein, gelsolin like)
- CDKN1C (cyclin dependent kinase inhibitor 1C)
- CEBPG (CCAAT enhancer binding protein gamma)
- CFB (complement factor B)
- CHAC1 (ChaC glutathione specific gamma-glutamylcyclotransferase 1)
- CLN3 (CLN3 lysosomal/endosomal transmembrane protein, battenin)
- CPVL (carboxypeptidase vitellogenic like)
- CTNS (cystinosin, lysosomal cystine transporter)
- CTSA (cathepsin A)
- CTSD (cathepsin D)
- CYP51A1 (cytochrome P450 family 51 subfamily A member 1)
- DDIT3 (DNA damage inducible transcript 3)
- DENND1B (DENN domain containing 1B)
- DHCR7 (7-dehydrocholesterol reductase)
- DNASE2 (deoxyribonuclease 2, lysosomal)
- DPP4 (dipeptidyl peptidase 4)
- DSP (desmoplakin)
- DUSP3 (dual specificity phosphatase 3)
- EBP (EBP cholestenol delta-isomerase)
- EGR1 (early growth response 1)
- ELOVL6 (ELOVL fatty acid elongase 6)
- FADS1 (fatty acid desaturase 1)
- FAM50A (family with sequence similarity 50 member A)
- FDFT1 (farnesyl-diphosphate farnesyltransferase 1)
- FDPS (farnesyl diphosphate synthase)
- FOSB (FosB proto-oncogene, AP-1 transcription factor subunit)
- FTH1 (ferritin heavy chain 1)
- GADD45A (growth arrest and DNA damage inducible alpha)
- GM2A (ganglioside GM2 activator)
- GNPDA1 (glucosamine-6-phosphate deaminase 1)
- GPNMB (glycoprotein nmb)
- GRN (granulin precursor)
- H2BC12 (H2B clustered histone 12)
- H2BC12L (H2B clustered histone 12 like)
- H2BC8 (H2B clustered histone 8)
- HACD1 (3-hydroxyacyl-CoA dehydratase 1)
- HEXB (hexosaminidase subunit beta)
- HMGCR (3-hydroxy-3-methylglutaryl-CoA reductase)
- HMGCS1 (3-hydroxy-3-methylglutaryl-CoA synthase 1)
- HMOX1 (heme oxygenase 1)
- HS1BP3 (HCLS1 binding protein 3)
- HSP90AB1 (heat shock protein 90 alpha family class B member 1)
- HSPA1A (heat shock protein family A (Hsp70) member 1A)
- HTATIP2 (HIV-1 Tat interactive protein 2)
- IFI30 (IFI30 lysosomal thiol reductase)
- IFIT3 (interferon induced protein with tetratricopeptide repeats 3)
- IGF2R (insulin like growth factor 2 receptor)
- IGHM (immunoglobulin heavy constant mu)
- INSIG1 (insulin induced gene 1)
- IRAK1 (interleukin 1 receptor associated kinase 1)
- JOSD1 (Josephin domain containing 1)
- KDM3A (lysine demethylase 3A)
- KDM7A (lysine demethylase 7A)
- KLF4 (KLF transcription factor 4)
- KLF6 (KLF transcription factor 6)
- KLK11 (kallikrein related peptidase 11)
- KRT14 (keratin 14)
- LAMP1 (lysosome associated membrane protein 1)
- LDLR (low density lipoprotein receptor)
- LGALS2 (galectin 2)
- LGALS3 (galectin 3)
- LSS (lanosterol synthase)
- MAFB (MAF bZIP transcription factor B)
- MAPK6 (mitogen-activated protein kinase 6)
- MCOLN1 (mucolipin TRP cation channel 1)
- MOCOS (molybdenum cofactor sulfurase)
- MSMO1 (methylsterol monooxygenase 1)
- MXI1 (MAX interactor 1, dimerization protein)
- NEU1 (neuraminidase 1)
- NKX3-1 (NK3 homeobox 1)
- NPC1 (NPC intracellular cholesterol transporter 1)
- NPC2 (NPC intracellular cholesterol transporter 2)
- NUPR1 (nuclear protein 1, transcriptional regulator)
- P2RX4 (purinergic receptor P2X 4)
- P4HA2 (prolyl 4-hydroxylase subunit alpha 2)
- PDE4DIP (phosphodiesterase 4D interacting protein)
- PNPLA3 (patatin like domain 3, 1-acylglycerol-3-phosphate O-acyltransferase)
- PPM1H (protein phosphatase, Mg2+/Mn2+ dependent 1H)
- PRNP (prion protein (Kanno blood group))
- PRSS21 (serine protease 21)
- PSAP (prosaposin)
- RAB29 (RAB29, member RAS oncogene family)
- REG1A (regenerating family member 1 alpha)
- RELB (RELB proto-oncogene, NF-kB subunit)
- RFX5 (regulatory factor X5)
- RNF130 (ring finger protein 130)
- RRAGC (Ras related GTP binding C)
- RRAGD (Ras related GTP binding D)
- SCD (stearoyl-CoA desaturase)
- SCML1 (Scm polycomb group protein like 1)
- SERPINA1 (serpin family A member 1)
- SLC31A2 (solute carrier family 31 member 2)
- SLC3A2 (solute carrier family 3 member 2)
- SLC6A15 (solute carrier family 6 member 15)
- SLC6A8 (solute carrier family 6 member 8)
- SNHG32 (small nucleolar RNA host gene 32)
- SQLE (squalene epoxidase)
- SRD5A1 (steroid 5 alpha-reductase 1)
- TPP1 (tripeptidyl peptidase 1)
- TRIB3 (tribbles pseudokinase 3)
- TSC22D1 (TSC22 domain family member 1)
- TSC22D3 (TSC22 domain family member 3)
- TSPAN8 (tetraspanin 8)
- UAP1L1 (UDP-N-acetylglucosamine pyrophosphorylase 1 like 1)
- VDAC1 (voltage dependent anion channel 1)
- WARS1 (tryptophanyl-tRNA synthetase 1)
- WBP2 (WW domain binding protein 2)
- ZNF91 (zinc finger protein 91)

Down-regulated or lower (176):
CFI F2RL1 LGR4 DMAC2L CDC42 SPA17 KCNE4 TM4SF1 AQP1 PRKAR2B CYP24A1 CDK1 IFT57 STK32B RRM2 CEP15 IL6ST PSD3 IGFBP7 COL1A2 SPARCL1 BAMBI AKR1C3 IFT25 AKAP12
RBP1 MYCBP SDC2 RBPMS CEACAM6 THBS1 WFDC2 PAICS NRP1 CRIP1 SNAP25 DPYSL3 PALLD DKK1 FHL1 CXCL8 IGFBP5 GGH CES1 COG2 SPARC GNG11 AMIGO2 KCNJ16 DNAJC12
TGFB2 TFPI2 DLGAP5 GET1 LXN TMSB15B RGS4 F3 PON3 TMEM100 ACTA2 PLAT EDN1 CCL2 IL1R1 LAMB1 WNT5A JAG1 TSPAN13 POLE2 TPM1 MGP S100P RGCC UCHL1
SLC16A4 EFEMP1 GCLM CP GPRC5A HS3ST1 TACSTD2 CYB5A FSTL1 CDH11 NR2F2 FPGS TSPAN6 RARRES1 TCIM NTS CRIM1 IL33 IGFBP4 MATN2 LRRC17 AHR HCLS1 GINS2 COX17
PCP4 RGS5 ADH1B COL4A3 MARCKSL1 COL3A1 UGCG NR3C1 PDGFRA PTPRN2 CKAP4 SEPTIN2 CXCL14 CD44 ENC1 KRT7 ARHGDIB GJA1 FGG SCEL HGD SRGN NEFL DNALI1 H4C3
AKR1C1 PTGS2 RECQL COL5A2 HOPX CDH2 GSTM3 MRPL20 ADD3 CCND3 C7 POLR2L CAV1 LBH CSGALNACT1 TIAM1 SGCB ASPH SHCBP1 PRSS23 WWTR1 ID3 CAST AKR1C2 PON2
PBX3 CD24 UPK1B FLRT3 IGFBP3 GPX2 PDE4B ALDH3A1 SYT1 CHGB SERPINE2 PLOD2 COL6A3 CCN2 ARHGAP29 GPX3 NEDD9 FKBP14 RER1 AGR2 ID1 BCHE ID4 CCND2 PNMA2
CCNA2
